BRD-K51498721
Homo sapiens, Harmonizome dataset LINCS L1000 CMAP Chemical Perturbation Consensus Signatures

Set type: small molecule perturbation
Association: gene-small molecule associations by differential expression of gene following small molecule perturbation
Measurement: gene expression by L1000 assay

Increased expression (18):
- STAT5B (signal transducer and activator of transcription 5B)
- CISH (cytokine inducible SH2 containing protein)
- CDC42 (cell division cycle 42)
- STK3 (serine/threonine kinase 3)
- TFDP2 (transcription factor Dp-2)
- PNKP (polynucleotide kinase 3'-phosphatase)
- SSX3 (SSX family member 3)
- CD1B (CD1b molecule)
- FSCN3 (fascin actin-bundling protein 3)
- PLCL1 (phospholipase C like 1 (inactive))
- SSX7 (SSX family member 7)
- CDH16 (cadherin 16)
- MAPKAPK3 (MAPK activated protein kinase 3)
- YTHDF1 (YTH N6-methyladenosine RNA binding protein F1)
- GRM6 (glutamate metabotropic receptor 6)
- CDC42EP4 (CDC42 effector protein 4)
- PTGER2 (prostaglandin E receptor 2)
- GABRR2 (gamma-aminobutyric acid type A receptor subunit rho2)

Decreased expression (15):
- PSME2 (proteasome activator subunit 2)
- NOS2 (nitric oxide synthase 2)
- ZNF442 (zinc finger protein 442)
- RNF130 (ring finger protein 130)
- CTNND1 (catenin delta 1)
- ZNF141 (zinc finger protein 141)
- BRCA2 (BRCA2 DNA repair associated)
- MUC2 (mucin 2, oligomeric mucus/gel-forming)
- CSPG4 (chondroitin sulfate proteoglycan 4)
- ABCA11P (ATP binding cassette subfamily A member 11, pseudogene)
- HECW1 (HECT, C2 and WW domain containing E3 ubiquitin protein ligase 1)
- ADARB2 (adenosine deaminase RNA specific B2 (inactive))
- KIF23 (kinesin family member 23)
- RAB13 (RAB13, member RAS oncogene family)
- BCL2L14 (BCL2 like 14)
